Organism: Homo sapiens
Source: CM4AI KOLF21J CRISPRi Gene Perturbation Atlas, Harmonizome

Up-regulated genes (283):
A1CF, ACAP3, ACER1, ACTL10, ACYP1, ADCY2, ADCY4, ADGRG1, ADM5, AKAIN1, AKR7A3, ANXA1, ANXA10, ANXA9, APCDD1L, ARMCX5-GPRASP2, ASB10, ASB14, ATAD5, ATF2, ATG7, ATOH1, ATP6V1C1, BATF, BCAP31,
BCL9L, BRME1, C11orf42, C11orf86, C1GALT1C1L, C2CD4A, C3orf80, C5AR2, C6, CACNG6, CCDC152, CCDC22, CCDC83, CCDC87, CCER2, CD53, CD8A, CDC42, CDCP2, CELF3, CENPW, CEP55, CER1, CES3, CFHR3,
CLRN1, COX8C, CRYZL2P-SEC16B, CYP2C19, CYP3A4, CYP3A43, DCUN1D2, DEF6, DGCR6, DHRS7C, DIPK2A, DLEC1, DMAC1, DNAI1, DOCK1, DOK5, DRG1, DTWD1, EBLN1, ECM1, ELANE, EMCN, ENTHD1, ENTPD3, EPHB2,
EQTN, ERICH6B, ERN2, ERVV-2, ETV3L, EXOC3L4, FAM177B, FAM216B, FAM228A, FAM3D, FAM81B, FBXO25, FLOT2, FMO2, GAS7, GATA1, GFRAL, GIMAP4, GIP, GJB6, GNPTG, GOLGA1, GOT1L1, GPR150, GPR52,
GPR6, GPR68, GREM1, GRIN3A, GUCY2D, H2BC10, H2BC3, H3-5, H4C12, HADHA, HAPSTR2, HBG2, IFITM10, IFNGR1, IL18R1, IL19, IL22RA1, INHBC, IPO7, IRF5, ITGAX, ITLN2, IZUMO1, IZUMO3, KCNE2,
KCNS1, KCNT1, KCTD18, KDF1, KIAA1210, KIF27, KIT, KLHL18, KLK5, KRT72, LAG3, LHFPL4, LIPH, LOC112694756, LOC124902436, LPA, LRRC19, LRRC32, LRRK2, LTF, LY9, MARVELD1, MFAP5, MGAM, MKRN2,
MPV17, MRC1, MYEOV, MYOCOS, NDUFAF2, NDUFB2, NEB, NEK3, NFAM1, NFRKB, NID1, NIM1K, NUGGC, OAS2, OGFOD3, OR14A2, OR2A1, OR52N2, OTOP1, OTUD6A, PAG1, PALS1, PARP6, PARVG, PCDHGC5,
PDZK1, PGAM4, PHOX2A, PIK3CG, PIM3, PIWIL3, PKP4, PLAC8L1, PLCXD3, PLET1, PLS3, PMVK, PNP, PNRC1, POTEF, PPP5C, PRC1, PRH1-TAS2R14, PROKR1, PROX1, PROX2, PRPF8, PRRX1, PRSS51, PTGFR,
PUS7, QKI, R3HDM2, RAB7B, RAI2, RAP2C, RAPSN, RASAL3, RASSF10, RBM24, RHOC, RIPK4, RNASE1, RNF222, ROM1, RPL18A, RTL9, SAA4, SCAF8, SCRT2, SDHAF4, SEPTIN12, SH2D7, SHE, SIGLEC11,
SIGLEC9, SLC10A6, SLC17A3, SLC22A6, SLC39A12, SLC75A1, SMIM22, SMIM40, SNRNP35, SPANXB1, SPMIP1, SRD5A2, ST6GALNAC1, STK32A, STMND1, STX11, SYK, SYNGR4, TDRD1, TEX35, TEX53, TLCD4, TMEM217, TMOD4, TMPPE,
TMPRSS12, TNK2, TOM1, TRAPPC10, TRHR, TRIM50, TRIM56, TRPA1, TRPV5, TSPAN19, TTC9B, TTLL4, TTR, UBE2U, UBXN10, USP11, VEGFD, VOPP1, VPS26B, VSIG8, VSIR, VTCN1, WWP2, XRCC5, ZC3H11C,
ZGLP1, ZNF365, ZNF366, ZNF396, ZNF471, ZNF593OS, ZNF852, ZSCAN20

Silenced gene: HNRNPUL1
